# P2RY6 knockdown 96h HCC515

Organism: Homo sapiens
Source: Enrichr library L1000 Kinase and GPCR Perturbations
Set type: genes differentially expressed after knockdown, knockout, mutation or overexpression of the named gene
Resource: https://clue.io/

Up-regulated or higher (300):
AARSD1, ABCA7, ABCC8, ABHD6, ADTRP, AGO2, AGPAT2, AGXT, AHI1, AIMP2, AKTIP, ALDOAP2, ALOXE3, ALX4, ANGEL1, ANKRD1, AP2B1, AP3B1, APBB3, APCS, ARHGAP35, ASCL3, ASNS, AURKC, BICRA,
BRCA2, BRCC3, BRSK2, CACTIN, CACYBP, CASP2, CBX4, CBX8, CCAR2, CCDC85B, CCN5, CCNB1, CCT8, CCZ1, CDH18, CDKL5, CDKN2D, CEACAM4, CEP131, CEP97, CFAP46, CHRNA10, CHRNA2, CLDN5, CLUL1,
CNBP, COQ9, CPA4, CRACDL, CRHR2, CRYBB2, CRYBB2P1, CSN2, CTNNA2, CXXC4, CYP2B6, CYP2W1, CYRIB, CYSLTR2, DCAKD, DDX27, DGCR6L, DHX34, DNAH9, DNAJA2, DPF1, DTNB, DYNC2I1, EIF3F, ELAC1,
EMC1, EPO, ESPL1, EYA3, F10, FAM182B, FAM76A, FARS2, FGF22, FGL1, FIRRM, FPR1, FRS2, FUT6, GABRG2, GABRR2, GFM1, GHSR, GMNN, GNAT3, GNG13, GOLGA6A, GPR132, GPR68, GPS2,
GPX5, GRB7, GRIA1, GSK3A, H2AC18, H3C11, HDAC11, HEMK1, HLA-DRB4, HOXA2, HOXB1, HOXB8, HOXC10, HOXD12, HOXD9, HRAS, HRH2, IFT54, IL12RB1, IL18BP, IL25, IL3RA, INPP5J, IQCH, ISG20L2,
ITFG2, KCNA10, KCNK13, KCNK15, KDM4B, KIF25, KIF25-AS1, KIFC1, KIR2DL1, KLHL12, KLHL35, KRI1, KRT33B, KRT35, KSR1, LAMTOR5, LGALS9, LINC00474, LIPA, LLGL1, LOC100131532, LOC100287590, LOC145678, LOC220077, LPL,
LTB4R, LUZP2, MADCAM1, MAGEB4, MAML3, MAPK8IP3, MCCC2, MEAK7, MECP2, MED20, MEF2D, MIF, MIR622, MKRN3, MRPS27, MT4, MYBL2, MYO1F, NADK, NALF1, NCLN, NCOR2, NDUFAF5, NECTIN3, NPFFR1,
NPHP4, NPHS2, NQO1, NUFIP1, ODAD2, OGFR, OLFML1, OPN1SW, OPRL1, OR3A1, OTULINL, PACC1, PAPPA2, PARD6A, PCDHA5, PCDHGB6, PCSK6, PDC, PDE6A, PDZD7, PEX16, PEX5, PLG, POLD2, POLE,
POM121L2, PPIL6, PRAMEF11, PRAMEF12, PRKRIP1, PROSER1, PROZ, PSMG2, PSPN, PTGIR, PTPN21, PTPRS, QTGAL, RAB40A, RAD51B, RAD52, RAPGEF3, RASGRF1, RASSF8, RBM10, RECQL5, RFXAP, RIBC2, RIPPLY3, RNASEH2B,
RNF121, RNF32, RPL7, RPS6KB2, RS1, RTCA, S1PR4, SAFB, SAMD4B, SAMD9, SASH3, SBNO2, SCN11A, SERHL2, SGCD, SH3BP5, SHMT1, SIAH1, SLC35A5, SLC5A12, SNAPC3, SPACA1, SPATA31C2, SPC25, SRR,
SSTR4, SSTR5, SSX3, STAB2, SUPT6H, SUV39H2, SYTL2, TAF5, TAS2R13, TAS2R14, TBC1D29P, TCF20, TERF2, TGFBRAP1, THBS3, THRA, TIMM44, TMEM151B, TMEM186, TOB2, TOMM40, TRAPPC9, TRIM25, TRIP13, TTC9,
TTLL5, TUSC2, TXNRD3, UPF1, USP49, UTP6, VGLL3, VNN3P, WARS1, WDR18, WNT11, WWP2, XAB2, XRCC3, XRCC4, YJU2B, YKT6, ZC3H7B, ZNF227, ZNF236, ZNF268, ZNF419, ZNF442, ZNF787, ZNF84

Down-regulated or lower (300):
ABCA1, ABCB8, ACOT8, ACTR1A, ADAM18, ADAM20, ADAMTS8, ADCYAP1R1, ADPGK, AHCTF1, AKAP11, AKAP13, ALDH3B2, ALK, ANGEL2, AOPEP, APH1B, APPBP2, APTX, ARHGEF12, ARMC6, ARMH3, ASRGL1, ATF7IP2, ATP2A2,
ATP2C1, ATP5PB, ATP6V1C1, ATXN7, AVPR1B, BABAM2, BBS4, BCL11B, BCL2L13, BCL7B, BCO1, BICRAL, BLTP1, BTBD2, BTN2A3P, C5AR2, CACFD1, CADPS, CALU, CASK, CBX7, CCDC198, CCK, CCNT2, CD300C,
CD46, CD6, CDC42EP2, CDK13, CDK20, CHD8, CHRNE, CHST3, CLASP2, CLDN9, CLIP1, COASY, COPS7A, CPLX2, CRY1, CRYZ, CSDE1, CSK, CSRP1, CTDSPL, CTF1, CXCR1, CXXC1, CYTH3, DBN1,
DCAF13, DDR1, DEGS1, DENND4A, DIS3, DNAJB14, DNAJC10, DOC2A, DPH2, DYRK3, EBI3, EDEM2, EEF1G, EFHD2, EGR1, EIF4EBP2, ELK4, ENPP4, EVA1B, EVX1, EXOC7, EXT2, FAM106A, FAM110D, FASTKD2,
FBXL14, FBXO22, FBXO40, FEZ2, FGFR4, FLOT1, FNBP4, FOXL1, FTH1P5, FXR2, GABARAPL2, GAPVD1, GDF15, GFOD1, GOLGA4, GORASP1, GPR6, GPR65, GRAMD1B, GSAP, GTF3C3, GZMK, HBZ, HCG4, HCK,
HGD, HLA-A, HMGXB4, HSD17B10, IDH1, IGLV6-57, INPP4A, INPP4B, INTS15, IRS4, ITGAE, KCNA3, KCNC2, KIAA0319L, KIR2DL2, KLHDC10, KLK2, KPNA1, KRT19P2, KTN1, KYAT1, LDB3, LDHAL6B, LHPP, LOC730227,
LYPLA2P1, MAGEA10, MAP3K5, MARCHF3, MARK3, MCF2L-AS1, MEAF6, MED6, METTL4, MFAP3L, MFNG, MGST2, MINAR1, MOCOS, MRPL11, MRPL49, MSRA, MTMR3, MTMR6, MTNR1B, MTUS1, MYL7, MYOF, N4BP2L2-IT2, NAA35,
NCKAP1, NECAP2, NEMF, NGLY1, NKX3-1, NOP53, NR3C1, NRG2, NTN3, NTSR1, NUP153, OFD1, OR12D2, ORC5, OSBPL10, OSTM1, P2RX4, PACSIN2, PCSK7, PDCL, PDLIM5, PGK2, PHTF1, PHYHIP, PI4K2A,
PIK3R4, PIWIL1, PLA2G12A, PLEK, PLEKHF2, PLSCR3, PNLIPRP1, POLG, POLR2L, POLR3B, POP1, POR, POU2AF1, POU5F1B, POU6F1, PPFIA3, PPP2R5B, PPP6R1, PRDX2, PRORP, PRSS16, PRSS22, PSD4, PSMB10, PSMD1,
PTCH1, PTDSS2, RAB3D, RABIF, RAPGEF2, RBM26, RBMXL2, RFX2, RHAG, RHD, RITA1, RMND5B, RNF2, RNF40, RPL13A, RPL32, RPS16, RPS5, RRAGA, RSL1D1, RYBP, SAP130, SCIN, SEC24A, SERPINB8,
SEZ6L2, SF1, SFRP5, SH2B3, SLC39A9, SMAD9, SNX27, SNX4, SORBS1, SOS2, SPON1, SPRR3, SPTBN2, SUOX, TASL, TBC1D9B, TBX4, TDP2, TEX28, TFEB, TIPARP, TM9SF1, TMEM121, TMEM212, TMEM50A,
TMF1, TMPRSS3, TNRC6B, TRAF1, TRAV8-3, TRIM15, TRIM27, TSPY1, TTC28, TUBD1, TUBGCP4, TXNL4A, UBE2O, UBQLN3, UMPS, VCAN, VOPP1, VPS13C, VPS8, WBP11, WDR48, XPO1, YIPF4, ZBTB22, ZNF813
